Organism: Homo sapiens
Source: Enrichr library LINCS L1000 Chem Pert
Set type: genes differentially expressed after treatment with a drug or compound
Resource: https://clue.io/

Up-regulated or higher (36):
ABHD2 ADCK2 AKT1 ALDH3A2 APBB2 ASIC2 ATP11A AURKA C11orf71 CACNG4 CACNG5 CCDC106 CDH6 CDKN2D CENPS CHRNG CROCC CYP4A11 GPR137 GYPA HEMK1 HNF4G HOMER2 KIF5C LAMB4
LMX1B MTCL1 MTERF3 NOSIP PAX8 PPIL2 PRCP SMNDC1 SPEN TCERG1 TMCC1

Down-regulated or lower (5):
- MELK (maternal embryonic leucine zipper kinase)
- ANO10 (anoctamin 10)
- HSPA13 (heat shock protein family A (Hsp70) member 13)
- HSPH1 (heat shock protein family H (Hsp110) member 1)
- ADH5 (alcohol dehydrogenase 5 (class III), chi polypeptide)

Gene set: CPC016 A375 6H-vincristine sulfate-10.0
